Gene list: CPC020 VCAP 6H-BRD-K12002134-10.0
Species: Homo sapiens
Database: Enrichr library LINCS L1000 Chem Pert
Set type: genes differentially expressed after treatment with a drug or compound
Resource: https://clue.io/

Up-regulated or higher (59):
- AAGAB (alpha and gamma adaptin binding protein)
- ABCC6 (ATP binding cassette subfamily C member 6)
- ABI2 (abl interactor 2)
- ABL1 (ABL proto-oncogene 1, non-receptor tyrosine kinase)
- ADAP1 (ArfGAP with dual PH domains 1)
- ADH5 (alcohol dehydrogenase 5 (class III), chi polypeptide)
- AKT3 (AKT serine/threonine kinase 3)
- AMDHD2 (amidohydrolase domain containing 2)
- APBB2 (amyloid beta precursor protein binding family B member 2)
- APC2 (APC regulator of Wnt signaling pathway 2)
- APEH (acylaminoacyl-peptide hydrolase)
- ARFIP1 (ARF interacting protein 1)
- ARHGAP25 (Rho GTPase activating protein 25)
- ARHGAP28 (Rho GTPase activating protein 28)
- ARHGEF3 (Rho guanine nucleotide exchange factor 3)
- ARID5B (AT-rich interaction domain 5B)
- ATP11B (ATPase phospholipid transporting 11B (putative))
- ATP2C1 (ATPase secretory pathway Ca2+ transporting 1)
- BBX (BBX high mobility group box domain containing)
- BTG3 (BTG anti-proliferation factor 3)
- C5 (complement C5)
- CA12 (carbonic anhydrase 12)
- CACNB1 (calcium voltage-gated channel auxiliary subunit beta 1)
- CAV1 (caveolin 1)
- CCDC144A (coiled-coil domain containing 144A)
- CDC14B (cell division cycle 14B)
- CDK13 (cyclin dependent kinase 13)
- CDK5R1 (cyclin dependent kinase 5 regulatory subunit 1)
- CENPM (centromere protein M)
- CFAP45 (cilia and flagella associated protein 45)
- CFH (complement factor H)
- DDIT4 (DNA damage inducible transcript 4)
- DMPK (DM1 protein kinase)
- DPM2 (dolichyl-phosphate mannosyltransferase subunit 2, regulatory)
- DSG2 (desmoglein 2)
- E2F4 (E2F transcription factor 4)
- EP400 (E1A binding protein p400)
- FOXF1 (forkhead box F1)
- FRZB (frizzled related protein)
- FXYD5 (FXYD domain containing ion transport regulator 5)
- HLF (HLF transcription factor, PAR bZIP family member)
- ICAM1 (intercellular adhesion molecule 1)
- IGFBP1 (insulin like growth factor binding protein 1)
- ISOC1 (isochorismatase domain containing 1)
- ITPR1 (inositol 1,4,5-trisphosphate receptor type 1)
- KAZN (kazrin, periplakin interacting protein)
- LDLR (low density lipoprotein receptor)
- LGI1 (leucine rich glioma inactivated 1)
- MBOAT7 (membrane bound acylglycerophosphatidylinositol O-acyltransferase MBOAT7)
- NAXD (NAD(P)HX dehydratase)
- NIPSNAP1 (nipsnap homolog 1)
- NOTCH1 (notch receptor 1)
- PLS1 (plastin 1)
- PTPN12 (protein tyrosine phosphatase non-receptor type 12)
- RASGRF1 (Ras protein specific guanine nucleotide releasing factor 1)
- SORBS3 (sorbin and SH3 domain containing 3)
- TMEM267 (transmembrane protein 267)
- ZNF586 (zinc finger protein 586)
- ZNF91 (zinc finger protein 91)

Down-regulated or lower (44):
- DRP2 (dystrophin related protein 2)
- NPAS2 (neuronal PAS domain protein 2)
- RRP1B (ribosomal RNA processing 1B)
- UCP3 (uncoupling protein 3)
- PSMG1 (proteasome assembly chaperone 1)
- HLA-DRA (major histocompatibility complex, class II, DR alpha)
- MAP2K2 (mitogen-activated protein kinase kinase 2)
- RGS10 (regulator of G protein signaling 10)
- CEACAM3 (CEA cell adhesion molecule 3)
- GM2A (ganglioside GM2 activator)
- WASHC3 (WASH complex subunit 3)
- ANGPTL4 (angiopoietin like 4)
- MTMR7 (myotubularin related protein 7)
- SMNDC1 (survival motor neuron domain containing 1)
- PRPF18 (pre-mRNA processing factor 18)
- HTR3A (5-hydroxytryptamine receptor 3A)
- MEIS3P1 (Meis homeobox 3 pseudogene 1)
- LPGAT1 (lysophosphatidylglycerol acyltransferase 1)
- RBM6 (RNA binding motif protein 6)
- MVB12B (multivesicular body subunit 12B)
- TGM1 (transglutaminase 1)
- EIF1 (eukaryotic translation initiation factor 1)
- CDKN2D (cyclin dependent kinase inhibitor 2D)
- LAMA2 (laminin subunit alpha 2)
- APBB2 (amyloid beta precursor protein binding family B member 2)
- AKT1 (AKT serine/threonine kinase 1)
- GYG2 (glycogenin 2)
- LHX1 (LIM homeobox 1)
- REEP5 (receptor accessory protein 5)
- SNHG20 (small nucleolar RNA host gene 20)
- TPI1 (triosephosphate isomerase 1)
- QTGAL (queuosine-tRNA galactosyltransferase)
- PMS2P5 (PMS1 homolog 2, mismatch repair system component pseudogene 5)
- IL22RA1 (interleukin 22 receptor subunit alpha 1)
- ZNF148 (zinc finger protein 148)
- B4GALT4 (beta-1,4-galactosyltransferase 4)
- FTSJ1 (FtsJ RNA 2'-O-methyltransferase 1)
- NUP133 (nucleoporin 133)
- NPR2 (natriuretic peptide receptor 2)
- PRAF2 (PRA1 domain family member 2)
- B4GALT7 (beta-1,4-galactosyltransferase 7)
- NBR1 (NBR1 autophagy cargo receptor)
- NRIP3 (nuclear receptor interacting protein 3)
- COL4A6 (collagen type IV alpha 6 chain)
